Gene list: BB-21-KE77_10uM
Species: Homo sapiens
Database: Harmonizome dataset NIBR DRUG-seq U2OS MoA Box Gene Expression Profiles
Description: Dose=10uM, Enzastaurin, Protein Kinase PKC beta Inhibitors;Angiogenesis Inhibitors;Inhibitors of Signal Transduction Pathways targeting PRKCB, PRKCH, PRKCZ, RPS6KB1 (Novartis, 176167)
Link: https://pubchem.ncbi.nlm.nih.gov/compound/176167
Set type: drug perturbation
Association: gene-drug perturbation associations by differential expression of gene following drug perturbation
Measurement: gene expression by RNA-seq

Increased expression (32):
KRTAP2-3 EEF1D PDLIM4 RPLP2 RPS27A CCND2 RPL19 COX7C IGFL2 RPL12 RPS13 NBEAL1 RSL24D1 UQCRFS1 PPA1 C1orf50 PSMD12 EBNA1BP2 TUBA1C RPL7A NAP1L1 UBA52 RPS24 SLC25A3 RPL31
RPS15A HINT1 RPS3A RPL38 IMPDH2 PCNA NGFR

Decreased expression (42):
- NNMT (nicotinamide N-methyltransferase)
- CRYAB (crystallin alpha B)
- SERPINE1 (serpin family E member 1)
- CAV1 (caveolin 1)
- UBALD2 (UBA like domain containing 2)
- CPA4 (carboxypeptidase A4)
- MT2A (metallothionein 2A)
- GABARAPL1 (GABA type A receptor associated protein like 1)
- PINK1 (PTEN induced kinase 1)
- ABTB1 (ankyrin repeat and BTB domain containing 1)
- CLPTM1L (CLPTM1 like)
- TGM2 (transglutaminase 2)
- SPSB3 (splA/ryanodine receptor domain and SOCS box containing 3)
- COL1A1 (collagen type I alpha 1 chain)
- CITED2 (Cbp/p300 interacting transactivator with ED-rich tail 2)
- TPM1 (tropomyosin 1)
- MAF1 (MAF1 negative regulator of RNA polymerase III)
- ACKR3 (atypical chemokine receptor 3)
- SMIM29 (small integral membrane protein 29)
- TNNT2 (troponin T2, cardiac type)
- STMN1 (stathmin 1)
- CCND1 (cyclin D1)
- HDAC5 (histone deacetylase 5)
- YPEL1 (yippee like 1)
- LOXL4 (lysyl oxidase like 4)
- KRT18 (keratin 18)
- AMIGO2 (adhesion molecule with Ig like domain 2)
- CTSL (cathepsin L)
- UBALD1 (UBA like domain containing 1)
- RIPOR2 (RHO family interacting cell polarization regulator 2)
- ID1 (inhibitor of DNA binding 1)
- MYL2 (myosin light chain 2)
- CCDC80 (coiled-coil domain containing 80)
- PCOLCE (procollagen C-endopeptidase enhancer)
- ABHD14A-ACY1 (ABHD14A-ACY1 readthrough)
- F2R (coagulation factor II thrombin receptor)
- GADD45B (growth arrest and DNA damage inducible beta)
- CXCL14 (C-X-C motif chemokine ligand 14)
- IL18 (interleukin 18)
- GPRC5A (G protein-coupled receptor class C group 5 member A)
- WIPI2 (WD repeat domain, phosphoinositide interacting 2)
- PIH1D1 (PIH1 domain containing 1)
